Organism: Homo sapiens
Source: Harmonizome dataset Carcinogenome Chemical Perturbation Carcinogenicity Signatures
Set type: small molecule perturbation
Association: gene-small molecule perturbation associations by differential expression of gene following small molecule perturbation
Measurement: gene expression by L1000 assay

Increased expression (574):
CDPF1, BLCAP, ABHD4, INPP1, CNPY3, CCDC92, DDB2, MICALL1, TUBB6, ABCB6, LRP10, PMAIP1, DUSP14, DYRK3, CPSF4, NR1H2, KIFBP, PPARG, NFKBIE, GPC1, IL4R, MCOLN1, MINDY1, DCUN1D4, TXNRD1,
KHDC4, KEAP1, STX1A, POLD4, TESK1, LSR, RPS6KA1, CASC3, GADD45A, KDM5A, TIMP2, KLHL21, CGRRF1, TOR1A, ANKRD10, TERF2IP, DFFA, GATA3, ADGRE5, FOXJ3, PRKCQ, IGFBP3, FOSL1, FOS, GNAI1,
IGHMBP2, SNAP25, PRKCH, SKIC2, HSPBAP1, PRAF2, GPER1, DGKA, PLK3, CEBPZ, ADGRG1, NOL3, P4HA2, PRKCD, H2BC21, DDR1, ALAS1, C2CD2, OFD1, MAP7D1, CCL2, PHLDA3, HBEGF, NIT1, IL17RA,
HLA-DRA, CAMTA2, NR3C1, ULK1, GPR87, OSGIN1, SHC1, GABRE, NISCH, ADO, ANGPTL4, MVP, PIGG, HCFC2, ERCC5, TREM1, TOB1, DUSP6, LRRC41, SCPEP1, ATP11B, SRC, PIK3R3, PRR15L, PNKP,
CXCL2, RCBTB2, PI4KB, MAD2L1BP, RFNG, TSPYL2, RALB, ATG9A, KDM3A, SMAD3, XPC, MAPKAPK2, PHF1, IL11, TIGAR, CTSL, SQOR, DHRS7, SPATA20, COL17A1, PPIE, ATP6V1D, RIPK1, PRPF3, GABARAPL1,
RAP1GAP, ZNF222, TCF15, PTHLH, SERPINB6, THSD1, GNL1, ASCC3, PLPP1, PLCH2, NME8, EOGT, ANKRA2, GSDME, ELAC2, CCNL1, HLX, TXLNA, TDP2, KANSL2, TOMM34, CABYR, PACSIN3, KLHL36, DNAJB5,
RFX5, GJB5, RCOR3, ZBTB48, ZNF45, CSGALNACT2, ZNF212, PBXIP1, RAB11FIP1, ZNF226, CSNK1E, PRSS16, HSPB3, MOK, ZNF282, FASTKD5, ELF4, ST18, LTBR, E2F2, TBX3, TP53I3, STX4, UBAP1, ZXDC,
MTCH1, MCCC1, NALF2, CSF3, VAT1, ZNF219, ZNF79, CCNL2, AGAP4, IQCC, SLC27A3, SLC2A5, KCNMB1, ABCC10, MMAB, NOTCH1, SIRT7, UBE2Q1, LAMC2, YPEL5, RNF25, LOC124904942, COL4A6, IER3, ABL1,
NUDT9, HOXA1, PRKRIP1, ZNF195, INPP5K, LDOC1, PORCN, DMTF1, TM4SF20, SV2A, CYP27B1, PHC1, VPS11, GDAP1L1, RSF1, PHKG2, NPDC1, PLEC, SYNM, MEF2D, APOBEC3C, NBR1, GPATCH3, ROM1, ARAP3,
MPPE1, KRT7, YIPF3, TBKBP1, KCNK1, ZBED5, SGCB, NFRKB, PIK3CA, ELMO3, PICK1, MKLN1, PRKAA1, PROCR, ZDHHC24, CLK3, SSBP2, FAM193A, ABCF3, SFTPB, HSD17B14, THUMPD2, CBX6, MON1B, TOE1,
SESN1, PRKACG, SLC25A14, DYNLT3, FUZ, ARID5A, TCP11L1, ZFHX3, PI4K2A, SRSF4, SEC22A, GRN, LAMB3, CSRNP2, PANK4, STK17A, CDK11A, FAM246A, ADRB2, ZSCAN26, ATP10D, HOXA10, GCLC, TLR3, PXDC1,
TRIM11, TRPC4AP, NAA16, DGKG, IL13RA2, SNRNP70, UST, SLC29A3, TLE3, SYNRG, ELAVL3, CHRDL1, ZNF862, ZNF224, SLC9A1, TBC1D19, KLHL20, FHIP2B, CSNK1G1, TCIRG1, CCDC90B, CDIP1, PNKD, CYP4F11, DHX8,
PTCD2, UBE2H, SMPD4, SH2D2A, MBOAT7, REEP2, PTPN7, CYP1A1, LMOD1, DUSP3, FOXF2, ATG2A, CD1B, RGS2, TSC22D3, HSPB7, TRIM8, APH1B, ARAP1, AP5Z1, FOXD1, ABCB9, TMEM115, PNMA3, EZH2,
STARD3, RIOK3, ZNF532, VPS52, FSTL3, APBB1, DRAP1, KMT5A, AEN, OTULINL, JPH2, SUN2, SOX15, TREM2, ODR4, TMUB2, STOM, ITGA5, TNFAIP8L2-SCNM1, LGMN, FLNC, UIMC1, OVCA2, TACR2, TGFBI,
DNTTIP2, SLC30A1, PTCRA, GSDMB, PIGB, SLC3A2, DMPK, B3GNT3, PRKD2, RBM41, RGPD1, ZNF467, VPS37B, BAX, ZNF75D, IRF5, NOP2, ZNF638, CIC, ZNF669, SPAG9, ELMO2, SNX13, PPP1R17, SQSTM1,
RIN1, RAP1GAP2, KLC3, CYTH2, ASB7, SMIM40, RAB11FIP2, KDM6B, PRICKLE3, EYA1, ZNF225, YY1AP1, ARFGAP3, KDM5C, LMO3, REG1B, IP6K2, KCTD9, TUT7, PLD2, MAF, CREB3L4, ZNF384, ZNF432, CALCOCO1,
MYOF, EIF6, TIAM1, GBP2, GPN2, NOX5, TBC1D31, ATP1A2, RPRD2, MACO1, IQSEC2, CNPY4, GOLGA8F, PACSIN1, KMT5B, MOGAT1, MICALL2, ERVMER34-1, BBC3, RPGRIP1, ADAM15, ZFTRAF1, MUC13, SOX30, TMEM94,
PHTF1, ITCH, MEA1, TBCC, ZNF574, UNC119B, PTPN6, WDR6, KIAA0232, ULBP2, BAD, B4GALT4, ZNF557, KLRC3, IL1A, S100A11, SEC31B, BECN1, MBD1, XDH, SSH3, ZRSR2, CTF1, OPRD1, PARP8,
SMPD3, FAM53C, ABCC3, RANBP3, NDRG1, LUZP1, PLEKHF1, SLC16A4, MTMR6, H2AC6, ZNF227, RELB, HSPB8, ZNF223, DNMT3A, ZNF646, CDKN2AIP, MAPK12, PCNX1, TNFRSF1A, EIF2B5, ARHGEF2, FERRY3, PMS2, RRP12,
ZNF444, SAFB2, SLCO3A1, THBS3, MXD4, EPS8, DUSP11, LTB4R, KRI1, DES, CRTC3, PPP6R1, OGA, SAYSD1, ORAI3, TPM2, ST3GAL1, FAM110D, TRPC6, GOLGB1, MRM1, SF3B4, POM121C, PTBP2, KIF21B,
TNIP2, IRAK1, CASP2, CDC42EP3, POM121, MAP3K14, CWC25, MAFF, IL3RA, ZNF235, AKAP8L, VPS45, TMC7, SLC12A6, HELZ, MAST2, REG1A, TRIM62, ZBTB17, NAPSA, ZDHHC17, FAM13B, STYK1, FDXR, SOD3,
IRF8, BAG3, SUPT7L, IST1, WFS1, ARID3B, POMT2, PTPRS, EZH1, ESS2, C6orf89, TSPOAP1, PGF, ETFB, TASL, MYH11, WDR73, LUC7L3, SLFN12, EPAS1, KCNK3, RTN1, ACOT9, BBS4, PLEKHO1,
ZNF473, SREK1, STAT4, RBM15B, EFNB1, ZAP70, SMTN, SEC14L2, DNM2, PPWD1, E4F1, ETS1, RABGEF1, RGL2, GTPBP2, DST, MARK4, RUNDC3A, STBD1, ZFR2, ZNRF2, KPTN, TPBG, DDX52

Decreased expression (418):
PROS1, FGFR4, PCCB, LSM6, RPIA, TIMM9, ITFG1, PSMG1, PYCR1, ENOPH1, MNAT1, HMGA2, SLC35F2, PECR, PGM1, LBR, HEATR1, PSRC1, CDC20, C2CD5, RSU1, NIPSNAP1, CCNA2, DNM1L, PLS1,
ST6GALNAC2, HMGCS1, UBE3C, BLMH, ADI1, FDFT1, PLK1, USP6NL, POLE2, HERPUD1, SLC25A13, MYC, EPB41L2, NUP93, PLEKHJ1, MRPS16, ISOC1, UBE2C, PARP1, THAP11, C5, PCBD1, CASP7, PKIG, AURKB,
HMGCR, STMN1, B4GAT1, UGDH, MIS18A, ANO10, SOAT2, ITGB1BP1, CDK4, CHEK2, IARS2, CETN3, ANXA7, TMEM97, HS2ST1, POLR2I, LYRM4, MRPL12, AMBP, G3BP1, SAA4, ALDOC, SCARB1, PPP2R3C, BIRC5,
EIF4EBP1, TCTN1, CHMP6, LOC124907782, LDHD, HSPE1, NHP2, TIMM10, PXMP2, TOP2B, PHKB, ICAM3, SLC2A10, GCSH, ANAPC1, TRIB3, NDUFS7, ZMIZ1, MYBL2, PSME1, DENND2D, DCK, ANKRD28, AKR7A2, STUB1,
LAGE3, PAICS, CDKN3, LYRM1, FKBP3, TLE1, TXNDC5, FGL1, APOH, FGA, STAP2, QPRT, MRPS17, PEG10, PDIA6, E2F5, DNAJC15, MRPS2, TNIP1, MACROD1, WASHC4, HADH, KIT, NT5DC2, PSMA3,
ABCE1, F9, VRK1, AHSG, AGMAT, SCD, TIMM13, AMDHD2, IGFBP1, HDAC2, PPP4C, ATP7B, TTC27, TMED10, ITIH3, VCAM1, ANXA6, DLGAP5, PAFAH1B3, SKIC8, SLC25A10, SERPINC1, POLR3K, HSPD1, PGAM4,
CLTC, PPM1H, BNIP3, COPZ1, NUCB2, CENPA, PFAS, GTF2E2, EXTL2, TRAPPC3, CRYZ, MYL9, LSM4, CLIC4, MAP3K4, UTP20, CPVL, ANAPC15, MSMO1, GDPD5, WDR82, FZD4, SEC61G, SNRNP25, APOC3,
LARS2, PUM3, TOMM70, PTGES3, COX6B1, FIS1, PAM16, MTHFD1, MPC1, AURKA, MAD2L1, MYO10, R3HDM2, NDUFAF3, HPS4, DAG1, EPS15, CCNB1, NUDT1, GINS2, CHL1, APPL1, SNRPF, HAT1, DFFB,
AKR1D1, WDR12, RTN3, VDAC1, HNRNPA2B1, PPP3CB, NCAPD2, NNT, DCXR, APOA2, MRPL42, GPHN, IDI1, HEBP1, DHCR24, ITGB3BP, LOC112694756, LSM7, ALG6, MRPL35, MRPS35, MPHOSPH6, ITIH2, NAA15, MSH2,
WDR18, HPD, NUP37, TFB1M, NDC1, NUDT21, RPL36AL, GAR1, RFC2, MRPL19, GLB1, GDPD3, SDHB, SNRPD3, NDUFS4, FAM3C, PBK, SERPINF1, GPX4, CNIH1, TOP2A, SDAD1, PDIA5, GATM, INHBE,
ATP5MC3, TM9SF3, UQCRC2, C8A, LRRC20, NIF3L1, MBL2, FGB, RARRES2, NFIL3, ERBB3, SLIRP, TRAP1, KDELR2, ATP5MC1, PCNA, ELAVL1, SINHCAF, ERO1A, CARMIL1, EEF1E1, NID2, GLRX5, GINS1, GTF2H5,
ORM2, ARHGAP19, PLG, UROS, PDIA4, GTF2A2, SLC27A5, ANG, KIF15, PARN, LSM3, PPIH, SIPA1L3, CNOT7, MTCH2, GNAS, SATB1, COMMD1, CRIPTO3, CPB2, ZNF83, SPDEF, DECR1, BCCIP, AP1AR,
PANK3, LGALS8, S100A4, BET1, IFT52, RUVBL1, PKP2, GLOD4, SARS2, WDR45B, SERPINA7, ENY2, ITGB5, FASTKD3, DHRS2, CNDP2, SEC13, KIF4A, GLDC, HSD17B8, LSM2, HIBCH, NME1, RHOBTB1, TTC3,
PIK3C3, RNF144A, CANX, APRT, PEPD, GCA, GET1, NPM3, ALDH8A1, MANF, DNAJA3, TSPAN4, NAV3, CDK1, RPS5, DHCR7, CYP51A1, PUS1, GMPPA, TBC1D16, RPL36, MRS2, ARL6IP4, COL6A3, EXOSC8,
UXT, STX8, A1CF, POP7, PPIP5K2, EBNA1BP2, CNN3, THY1, PPFIBP1, BABAM1, MAP4K4, LAS1L, LRPPRC, CAMKK2, HSPA12A, SORD, SERP1, CEP83, ATP5PD, GAS2, MSH6, CEBPA, CBFB, KYAT3, SEC61B,
CALU, ERBB2, FXN, ICAM2, HMGB2, FTO, FBXO5, NDUFA7, ZNHIT1, FBF1, KNG1, TRIP13, MCM10, NRAS, ARL2, PSMA5, NUS1, CDH11, FGG, LAMTOR5, SRMS, ANKRD27, ENTR1, PARP2, USP1,
SHMT2, GNL3, TPD52-MRPS28, SLC29A2, FBL, ATP5PO, ADRA2A, WASF3, EIF2D, DMAC2L, NDUFAB1, APOM, FUS, MAGOHB, VRK2, MCTS1, TMEM258, BPIFA1

Gene list: CRCGN013_HEPG2_24H:K03
o-phenylenediamine.2hcl 10.2 um perturbation at 24 h in HEPG2 (Carcinogenome)
